# Top 25 Genes Enriched In Oligodendrocytes Vs Astrocytes, Neurons Or Microglia PMID24316888

Organism: Mus musculus
Source: Enrichr library HDSigDB Mouse 2021
Set type: gene signatures collected for Huntington's disease research
Resource: https://www.hdinhd.org/

Genes (25):
Bin1 Tmcc3 Tmem144 Gas7 Dip2a Kl Kcnk13 Sv2a Ptgds Slc12a2 Sema6d Chn2 App Ttr Omg Gab1 Gpm6b Enpp2 Qdpr Aplp1 Tppp Ncam1 Slc4a2 Frmd4b Tmeff1

Study: PMID:24316888
